Organism: Mus musculus
Source: Enrichr library RNAseq Automatic GEO Signatures Mouse
Set type: genes differentially expressed between conditions of a GEO RNA-seq study

Up-regulated or higher (250):
0610030E20Rik, 6430548M08Rik, A830018L16Rik, Aatk, Abhd2, Abtb1, AC109138.1, AC133103.1, Acta2, Adam19, Alcam, Alox5, Amer2, Amz1, Ankrd33b, Anxa11, Apln, Arhgap45, Asb7, Asxl1, Atp6v0a1, BC048671, Bglap3, Braf, C5ar2,
Card10, Carns1, Cass4, Cc2d2b, Ccdc125, Ccl6, Cd101, Cd209a, Cd209d, Cd33, Cd46, Cdk5r1, Cds2, Chrm3, Clec2i, Clec4d, Clec7a, Clip2, Col11a2, Col7a1, Cpeb2, Cpne1, Csf3r, Cxadr, Cxcr1,
Cyb561d1, Cyp11a1, Daglb, Ddx17, Dennd11, Dennd1c, Dennd3, Hrh2, Dnah8, Dstyk, Dusp6, Eeig2, Ell, Eml1, Ermard, Fam114a1, Fbxl18, Fgd3, Fgl2, Fsbp, G430049J08Rik, Gad1-ps, Gal3st2c, Gas7, Gcnt1,
Ggt5, Gigyf1, Gm10080, Gm10392, Gm10521, Gm11699, Gm13160, Gm13597, Gm14226, Gm14308, Gm14654, Gm15280, Gm16477, Gm17944, Gm18180, Gm20605, Gm2163, Gm28043, Gm3055, Gm45105, Gm5150, Gm7809, Gm8459, Gpr183, Gpr45,
Gripap1, H2-K2, Hacd4, Hcar2, Hecw2, Hmgb1-ps8, Hoxa3, Hps3, Hsd17b7, I830077J02Rik, Ids, Ighv8-5, Ighv8-6, Igkv14-130, Il1b, Inpp1, Ipcef1, Itga8, Jrkl, Kctd12, Kctd18, Kdm4a, Khnyn, Kif3b, Kirrel3,
Klhl32, Klra8, Klri2, Kpna2-ps, Leng8, Lilra6, Lins1, Lmbr1l, Lrrc8d, Lurap1, Magi3, Map3k15, Map3k5, Marchf7, Mfap3l, Mfsd6, Mpzl3, Mroh2a, Myadm, Nbeal2, Ncald, Nek6, Neo1, Neurl3, Niban1,
Nisch, Nlrp3, Ntng2, Nudt17, Nudt4, Oga, Olfml2b, Optn, Osgin1, Panx2, Pbx1, Pcmtd1, Pde7b, Pfkfb4, Phactr2, Phf21a, Pias3, Pigm, Pisd-ps1, Pkd2l2, Plcl2, Pram1, Prkab2, Prkcd, Prr5l,
Ptafr, Ptbp2, Rab11fip4, Rab23, Rassf6, Rdh1, Rell2, Rflnb, Ripor2, Rlf, Rln3, Rnasel, RP23-389K5.5, RP23-74O12.8, RP23-9C19.1, RP24-176A1.3, Rxra, Samd13, Sbspon, Scai, Scaper, Sell, Sema7a, Sesn2, Sft2d2,
Sirpb1b, Slc15a3, Slc16a14, Slc39a4, Slc44a1, Slc67a2, Slit2, Snap23, Snrk, Sorl1, Sp140l2, Spatc1, Ssh3, Stat4, Sycp2, Syt8, Tead1, Tecpr1, Tesc, Tex15, Tie1, Tincr, Tlr5, Tmc4, Tmem132b,
Tmem140, Tmem181b-ps, Tmem45b, Tmem71, Tmtc2, Triml1, Trpm2, Uggt2, Ugt1a1, Ulk3, Usp32, Vamp1, Wnk2, Ypel2, Zbtb39, Zfp119b, Zfp28, Zfp408, Zfp516, Zfp608, Zfp868, Zfyve28, Zmynd11, Zswim5, Zswim6

Down-regulated or lower (250):
Gm12091, Abcf2, Rps19, Bfar, Rps16-ps2, Micos13, Pa2g4, Ssr4, Awat2, Prmt7, C6, Swi5, Dera, Wdr18, Fhod3, Mrps18b, Psmd9, Ddx39a, Mms22l, Cgn, Hsp90aa1, Slc16a1, Gm12816, Ybx3, Bex3,
Immt, Shmt2, Rpl41, Ppp2r1b, Atp5if1, Tmem14c, Fh1, Chrna1, Gcsh, Psmg4, Vcp-rs, Ppa1, Pla2g4c, Eif3m, Akr1b1, Psmc4, Atp5f1b, Bzw2, Gm38050, Erhrt-ps, Rack1, Npm1, Psmb2, Slc7a5, Impdh2,
Rpl35, Nasp, Mrpl34, Utp20, Rps18, Cox7b, Hint1, Tars2, Elof1, Idh3a, Rpl36, H3f3a-ps2, Rpl24, Rpl35rt, Nup43, Mrpl3, Slfn14, Mif, Pmm1, Cct2, Slc16a10, Gatb, Lap3, Mri1, Rps27l,
Mrpl22, C1qbp, Zng1, Samm50, Polr1c, Mrpl16, Gm13147, Hells, Hddc2, Timm10, Rpl27, Rab3il1, Ufc1, Rpl10a-ps1, Gm14494, Eif3i, Mrpl20, Nipa1, Dlat, Cdc6, Rpl7a, Pdhx, Ruvbl1, Xpnpep1, Tomm20,
Orc2, Prdx2, Rps2, Pfdn1, Nme1, Snrnp25, Rps23-ps1, Psmc5, Bola3, Exosc2, Phgdh, Cmss1, Cela1, Thyn1, Aopep, Pgam5, Mrps28, Dnajc12, Anapc5, Nle1, Snrpg, Rpl13a, Rpl8, Rplp0, Pm20d1,
Hebp1, Selenow, Rpl36-ps12, Rpl17, Gm6210, Rpl3, Plaat3, Rpain, Rpl36al, Lsm4, Cox5b, Psma5, GM20390, Phb2, Gm14434, Eif3b, Pole2, Atp5f1a, Thop1, Uqcc2, Fam234b, Nudt19, Gm4724, Gm10275, Plekha6,
Mrpl23, Tdg-ps2, Eif2b1, Clybl, Atp5mj, Odc1, Gm8186, Hspd1, Zfp988, Slc25a5, Dtymk, Slc29a2, Nt5c, Ppat, Prdx3, Mrpl46, Mrpl38, Stc2, Akap1, H2ac11, Nsun2, Ecsit, Rrad, Zfp781b, Orc1,
Rpl6, Nob1, Rps15a-ps3, Eny2, Angptl4, Mrpl52, Noc2l, Rps10, Tbl3, Tasp1, Mrpl54, Prmt5, Noc4l, 1110004F10Rik, Kars1, Rpl34, Jpt2, Prmt1, Hsp90ab1, Hars1, Pdf, Cct3, Mrpl11, Sumo3, Cinp,
Polr2k, Ddx18, Phb1, Tcp1, Rpl34-ps2, Eif3d, Atp5mc1, Hbb-bs, Fam216a, Zmynd19, Drc10, Fhad1, Hspa9, Gm10177, Rnaseh2a, Gm7536, Ptcd2, Atp5mk, Gm2606, Ccne1, Mt1, Gm7666, Rps25, Rpusd4, Them6,
Ftsj1, Mthfd1, Stip1, Nudt9, Ddx19a, Cep76, Rps5, Mrpl12, Psmc3, Eif2b5, Rexo2, Gm15500, Mtfp1, Farsb, Fundc2, Mrps22, Rpl32, Kctd5, Ndufa10, Gm28041, Pnpt1, Rabepk, Mthfd1l, Erh, Nolc1

Gene list: Utx Knockouts F1 Offspring GSE102313 1
Study: GSE102313
